Silenced gene: KCTD10
Species: Homo sapiens
Database: CM4AI KOLF21J CRISPRi Gene Perturbation Atlas, Harmonizome

Up-regulated genes (233):
MMP9, GPR142, SLC45A2, NANOS3, PRRX1, DGKZ, TMEM208, POU4F2, LRRC63, FBXO39, INTS5, C1GALT1, CD93, CREB3L3, RFPL3, CCNA1, TDRD10, IL17C, NRSN1, DRC1, ZDHHC18, OR5A1, EXOC1L, LRRC38, KCNA6,
CMAS, NBEA, ZNF831, NPIPA3, ERICH6B, UMODL1, C19orf67, ABHD15, GPR22, CPHXL, C5orf52, RASL11A, SERPINA11, FPR1, CLEC14A, BMP3, TFF3, CD96, DMRTC1B, ENTREP2, ANGPTL7, H3-5, ADAM21, CNTN5, FGF20,
HPSE, PABPC1L2A, SERPINB4, STRC, MZT2A, PIK3R6, PCDHGB1, SLC33A2, MSTO1, CNTNAP3C, LYPLAL1, ZNF273, SLA2, KRT83, TFAP2A, GUCY1A1, OR4D1, LRRC26, OR2B6, SPON2, ACTR3C, HBA2, CHRM1, KLHL10, EPB41L3,
ALOX15B, DES, NPBWR1, TBC1D28, CYP4A11, PANX1, PLPP4, ALG10B, RSPH1, LRRC36, GPT, DNAAF8, CD80, GIMAP4, TMEM139, SERPINA6, LIPH, HTR6, TADA2A, OR2AJ1, BMP10, SCG2, TRPV2, MUCL3, IL1R2,
PIK3C2G, SHISA7, MOGS, ZNF703, TRMO, WNT11, CTAGE9, SHOX2, TMEM179, TJP2, KRTAP13-4, C1orf105, EIF2AK3, STARD3NL, ITGA8, ONECUT3, CLEC7A, ATP2B3, POLR3E, HRH4, FRMPD1, TYW3, MSANTD4, QNG1, PRKAB2,
SULF2, DYNAP, PCDHA5, DNAJB7, SIGLEC16, TWSG1, ACE, STAB1, SPINK9, NXPH3, TGM2, CHADL, ZNF700, PSTPIP1, RGPD3, MUC13, ACKR1, LRRC31, CCR6, SPATA4, SBNO2, BCO1, ICMT, CCN6, DNASE1L2,
ZNF584, EIF4G3, OLFM1, LYL1, ZXDA, TENT5D, TMEM185A, BRINP3, PRSS22, SP140L, ZSCAN25, CTAGE15, KCNJ9, PIP5K1B, TMPRSS13, GFAP, LBHD2, PRPH, GTF2H2C, NECTIN4, AKNAD1, MS4A4E, UGT2B4, CHST5, COL19A1,
CMTM2, BMX, ASB14, LGALS2, C16orf46, PRSS57, CRTAM, FAM153A, CARD9, HSD17B1, CERKL, SPMIP10, AQP7, NACA2, DCP2, LTB4R2, SGK1, DDX42, CLRN2, RETNLB, DYNC1I2, H2BC14, PF4V1, HIGD1A, HLA-DPA1,
TEX52, OTP, C7, CRHBP, SNTN, DNAJC21, PAX3, ZNF365, DDC, NLRC3, MINDY4B, ARL5C, OR13A1, PADI6, SLC38A3, NDST4, RND3, SAA1, PXN, MAB21L1, EVPLL, WNT16, SQOR, PHACTR3, SCN2B,
C9orf43, CDKN2A, NR5A1, SMYD1, KLK6, DCST1, BMP5, PTH2
